ELTD1 knockdown 96h A549
Homo sapiens, Enrichr library L1000 Kinase and GPCR Perturbations

Set type: genes differentially expressed after knockdown, knockout, mutation or overexpression of the named gene
Resource: https://clue.io/

Up-regulated or higher (300):
KRT35, GPR65, NPAP1, KCNS1, PRO2012, MYO7A, BTF3P11, GPR135, IFNA7, DHX34, HLA-DRB4, HS6ST1, DKFZP547G183, GON4L, LOC100131510, RARS2, ZNF132, ARHGEF15, OTUD7B, PODNL1, ZC3H3, NAG18, CEP162, GP5, RPL5,
UCP2, PRKCG, LINC00837, IFNA16, H3C11, CIRSR, TBC1D30, MGC13053, CBX8, DUX4L8, RAPGEF3, ZNF394, TAS2R8, PRKN, GREB1L, TAF11, PFKFB2, SERPINH1, LILRP2, SLC28A2, PNMA2, RAB9BP1, LTK, LPL, TUB,
CRX, CACNA1G, NANS, CLCA3P, CHRNB4, IL9R, CSTPP1, CFAP74, TRADD, SLC5A12, TBX1, LOC729799, MAP1LC3C, MYH6, FOXD3, TMA7, MLNR, HOXA2, MTNR1A, CNNM1, RPS10, PPY2P, GIT2, RGS6, COQ8B,
HTR1A, TEX15, HTR7P1, TAF1, CFAP68, C8orf44, VENTX, FLJ21369, PTH, ZNF839, TJP3, MAGEB4, SPACA1, CGA, IMPG1, CASQ1, MUC3A, RASGRP2, TRBV10-2, CDH8, INVS, NPHP1, ATP1B4, NKIRAS2, CARF,
RPS14P3, RPL9, DCAF13, ZNF343, ADCY1, H4C6, GLRA1, KLHL35, RNF17, EID1, MTMR8, GSC2, ACOX3, GP6, SKI, FAM153A, KRT8, ATG12, PKD2, IL21, MYH1, MEP1B, PCDH11X, IFNA21, AAMDC,
SEC24D, SLC16A10, ACSL6, PTPRJ, ANKRD36BP2, TLX3, OR2W1, ACTC1, KCNV2, IHH, ZNF674, PPP1R17, CYSLTR1, KIR3DX1, EIF3K, ATF6, HES2, TDRD3, AFAP1, PDE4C, CYLC1, SCAI, ZSCAN26, MYOZ2, TRPM6,
SPTB, LDHAL6B, SYCE1L, FAM149B1, GPR52, SSX3, GNAT2, ZNF214, FZD9, C14orf93, RALGDS, FRS3, ZNF81, BBS9, PKNOX2, HFE, VRTN, PSMA2, ADAMTS12, FAM168A, DENND6B, EDN2, MYT1, FERRY3, AKIRIN2-AS1,
HOXA3, PAX1, GCM2, KRT33B, IQCH, WNT1, SLC6A5, LOC145678, CDC40, WNT2B, BMX, PSG11, HNRNPA3P1, GPR21, AFF2, LCMT2, RPL13, ZNF355P, CCDC144A, NRG2, TNFRSF4, GPALPP1, ZNF205-AS1, CCZ1, RPS28,
RPL7, MCF2L2, SERTAD3, TBX5, CMKLR2, DELE1, PTTG2, ID2B, SYT12, RFX3, PCDH11Y, RAC1, GPR75, ADRA1B, AKAP5, ZC3H7B, MTRF1L, RBMXL2, VENTXP1, ACOXL, ERC1, DNAH2, RAVER2, RNF8, OR2J2,
CRYBA1, HESX1, KLF12, ZNF221, THAP9, UCP1, LOC100130741, SPTLC3, KLRC3, CLCN4, SPICE1, MGC4859, ALOXE3, TRMT61A, TRIM10, TNFRSF11A, LOC100131298, PSMA5, TMEM254, GRM7, GAGE1, GLRA3, HAND2-AS1, CHRNB3, SLC4A10,
AGBL3, VHL, PGF, SIGLEC6, FUT5, TRMT44, LOC1720, RFXAP, FAM13C, SNX7, CYTH4, GLRX, MCM3, MRPS18C, IFNA10, ZNF223, TBC1D29P, ESM1, SPINK1, ZNF614, CATR1, DHRS7, FRMPD1, MYO7B, MARK3,
LOC51145, E2F2, GLP1R, PPARGC1A, BTN2A3P, CZIB, MOGAT2, PCDHGA11, PRY, BPESC1, RUNX1, EDDM3A, CSRP3, NPY2R, NIT1, TEX13B, ZNF471, MC1R, LHCGR, NMBR, ASIP, FAM224A, NDUFA8, MCF2, EDA

Down-regulated or lower (300):
A1CF, ABCA7, ABCB7, ABCG4, ACBD4, ACP6, ADAM20, ADNP2, AFTPH, AGPS, AKR1C3, ANAPC13, ANKLE2, ANKRD12, ANP32A, ARFGAP2, ARMC6, ARNT, ARRB1, ASAP3, ASPHD1, ATAD3A, ATG4B, ATP1B1, ATP5F1B,
ATP6V0A4, ATP8A2, ATP8B4, B3GAT3, B3GNT4, BARX2, BBS7, BCAP29, BCOR, BCS1L, BEAN1, BLVRA, BPNT2, C11ORF48, C2orf72, C3orf52, CAB39, CACNG1, CAND2, CARHSP1, CASP6, CAV1, CAVIN1, CAVIN3, CD28,
CD44, CD82, CDC37L1, CDCA8, CDK2AP1, CDK5R2, CDK7, CDR2, CDR2L, CDS1, CEBPG, CENPT, CEP55, CHAF1A, CHST3, CKAP5, CLIP1, CLTB, CNNM3, CNR2, COPS8, COQ2, COX6A1, CRY2, CRYBB2P1,
CRYGC, CSNK1G2, CSRP1, CUX1, CWF19L1, CYP20A1, CYP2B6, DAZAP1, DCAF11, DESI1, DOP1B, DPEP3, DUOX1, EBP, EPHX3, ERBB3, ERH, ESPL1, FAM110D, FAM193B, FARSA, FAT1, FGF18, FKRP, FOXM1,
FPR3, FRMD8, FZR1, GABPA, GALNT2, GDF15, GFOD3P, GFRA3, GGCX, GJB3, GLB1L, GOLGA2P5, GOT2, GP2, GPAA1, GPN2, GPT, GPX1, GRB10, GTF3C3, GTF3C4, GUCY2D, HMGB1, HMGN5, HMOX2,
HOXA5, HOXC4, HSPBP1, HTATIP2, HTR1D, IFT56, IGFALS, IKBKG, IL24, INSL6, IRAK1, ITGA10, IVD, KANK3, KDM4A, KDM4D, KIAA0040, KIF5C, KLHDC10, LEMD3, LFNG, LIG3, LILRA2, LMO1, LOC100507284,
LOC81691, MADD, MAFB, MAGEH1, MALL, MAMLD1, MAPK13, MAPKAP1, MARCHF7, MARCO, MARS1, ME2, MEPCE, MEST, MFAP1, MGAT1, MKLN1, MLEC, MRC2, MRPS18A, MYO1B, NFATC1, NHEJ1, NIN, NIPBL,
NNT, NOL9, NPIPA1, NPR2, NUFIP1, NUP160, OBI1, ORMDL2, P2RY2, PAK4, PANK3, PARPBP, PCBD1, PCNA, PDCL, PEX5, PGRMC1, PHF7, PIGQ, PIK3CB, PKLR, PKMYT1, PLK4, PODXL2, POLR2L,
POP7, POU6F1, PPY, PRKCA, PRKCH, PROC, PRSS1, PRSS22, PSEN2, PSMC3IP, PTBP3, PTCD1, PTGDR, PTH1R, PTPRG, PUF60, PYCR3, RAB3B, RAD51, RBFA, RCE1, REXO4, RFX7, RNF187, RNPEPL1,
RPS24, RTN4, RXYLT1, SDAD1, SEC61A2, SH3GL1, SH3YL1, SHCBP1, SIDT2, SIPA1L3, SKAP1, SLC22A2, SLC25A12, SLC25A17, SLC25A40, SLC35C1, SLC8B1, SMAGP, SMG6, SNX16, SP140L, SPEF1, SPSB3, SPTBN2, SRC,
SRRD, SRRM1, SSTR1, STK11, STXBP3, SV2B, SYNGR2, SYNJ2, TACC1, TAF6, TAGLN2, TBL2, TENT4A, THAP10, THUMPD1, TIMM10, TIMM23, TMCO1, TMEM131L, TMEM248, TNFAIP1, TOP3A, TP53I3, TRAF3, TRIB3,
TRIM36, TRIO, TRIP12, TRIP13, TTK, TUBA3D, TUBG1, TXN2, TXNRD1, TYMS, UBA3, UBA7, UBE2D1, UBE2N, USP11, VWA7, YBX2, YWHAZ, ZBTB48, ZFAND1, ZFYVE21, ZMAT4, ZNF507, ZNF536, ZNF576
